Organism: Homo sapiens
Source: Harmonizome dataset Tahoe Therapeutics Tahoe 100M Perturbation Atlas
Set type: drug perturbation
Association: gene-drug perturbation associations by differential expression of gene following drug perturbation
Measurement: gene expression by RNA-seq

Increased expression (100):
- SERPINE1 (serpin family E member 1)
- UGCG (UDP-glucose ceramide glucosyltransferase)
- HSP90B1 (heat shock protein 90 beta family member 1)
- ATP13A3 (ATPase 13A3)
- UBA6 (ubiquitin like modifier activating enzyme 6)
- ADM (adrenomedullin)
- NDRG1 (N-myc downstream regulated 1)
- POTEF (POTE ankyrin domain family member F)
- SLC12A8 (solute carrier family 12 member 8)
- TRIO (trio Rho guanine nucleotide exchange factor)
- ELL2 (elongation factor for RNA polymerase II 2)
- PDIA3 (protein disulfide isomerase family A member 3)
- NAMPT (nicotinamide phosphoribosyltransferase)
- PLOD2 (procollagen-lysine,2-oxoglutarate 5-dioxygenase 2)
- NUP58 (nucleoporin 58)
- B2M (beta-2-microglobulin)
- TPD52 (tumor protein D52)
- ANXA1 (annexin A1)
- TXNRD1 (thioredoxin reductase 1)
- FTH1 (ferritin heavy chain 1)
- P4HB (prolyl 4-hydroxylase subunit beta)
- PLK2 (polo like kinase 2)
- MYH9 (myosin heavy chain 9)
- SMAD3 (SMAD family member 3)
- ADAM9 (ADAM metallopeptidase domain 9)
- PPME1 (protein phosphatase methylesterase 1)
- PABPC1 (poly(A) binding protein cytoplasmic 1)
- FOSL1 (FOS like 1, AP-1 transcription factor subunit)
- MSN (moesin)
- TOP2A (DNA topoisomerase II alpha)
- PCBP2 (poly(rC) binding protein 2)
- SPAG9 (sperm associated antigen 9)
- CCNL1 (cyclin L1)
- EIF4G2 (eukaryotic translation initiation factor 4 gamma 2)
- SET (SET nuclear proto-oncogene)
- TPM3 (tropomyosin 3)
- PDS5B (PDS5 cohesin associated factor B)
- SPTBN1 (spectrin beta, non-erythrocytic 1)
- KDM2A (lysine demethylase 2A)
- SUCO (SUN domain containing ossification factor)
- GOLGA4 (golgin A4)
- ZNF292 (zinc finger protein 292)
- TGFB2 (transforming growth factor beta 2)
- TPX2 (TPX2 microtubule nucleation factor)
- UAP1 (UDP-N-acetylglucosamine pyrophosphorylase 1)
- ECPAS (Ecm29 proteasome adaptor and scaffold)
- NUP153 (nucleoporin 153)
- HSP90AB1 (heat shock protein 90 alpha family class B member 1)
- ITCH (itchy E3 ubiquitin protein ligase)
- SEC61A1 (SEC61 translocon subunit alpha 1)
- ZFP36L1 (ZFP36 like 1 zinc finger CCCH-type)
- UACA (uveal autoantigen with coiled-coil domains and ankyrin repeats)
- EIF4G1 (eukaryotic translation initiation factor 4 gamma 1)
- ARF4 (ARF GTPase 4)
- DPM1 (dolichyl-phosphate mannosyltransferase subunit 1, catalytic)
- RIOK3 (RIO kinase 3)
- SOD2 (superoxide dismutase 2)
- NOP58 (NOP58 ribonucleoprotein)
- SLC2A3 (solute carrier family 2 member 3)
- TFG (trafficking from ER to golgi regulator)
- CALR (calreticulin)
- ZNF841 (zinc finger protein 841)
- GRAMD2B (GRAM domain containing 2B)
- TMF1 (TATA element modulatory factor 1)
- HELZ (helicase with zinc finger)
- SEC24A (SEC24 homolog A, COPII component)
- UBC (ubiquitin C)
- FXR1 (FMR1 autosomal homolog 1)
- FAR1 (fatty acyl-CoA reductase 1)
- PIK3C2A (phosphatidylinositol-4-phosphate 3-kinase catalytic subunit type 2 alpha)
- KMT2E (lysine methyltransferase 2E (inactive))
- ANO6 (anoctamin 6)
- ZEB2 (zinc finger E-box binding homeobox 2)
- AGTPBP1 (ATP/GTP binding carboxypeptidase 1)
- FLNB (filamin B)
- SRP54 (signal recognition particle 54)
- CKAP5 (cytoskeleton associated protein 5)
- DENND4C (DENN domain containing 4C)
- IPO7 (importin 7)
- ECT2 (epithelial cell transforming 2)
- CENPF (centromere protein F)
- VEGFA (vascular endothelial growth factor A)
- BHLHE40 (basic helix-loop-helix family member e40)
- HPS3 (HPS3 biogenesis of lysosomal organelles complex 2 subunit 1)
- PHLDB2 (pleckstrin homology like domain family B member 2)
- ITGB1 (integrin subunit beta 1)
- UBQLN1 (ubiquilin 1)
- USP3 (ubiquitin specific peptidase 3)
- RBPJ (recombination signal binding protein for immunoglobulin kappa J region)
- ANLN (anillin, actin binding protein)
- TSC22D2 (TSC22 domain family member 2)
- ERO1A (endoplasmic reticulum oxidoreductase 1 alpha)
- NCKAP1 (NCK associated protein 1)
- RAB8B (RAB8B, member RAS oncogene family)
- PJA2 (praja ring finger ubiquitin ligase 2)
- P4HA1 (prolyl 4-hydroxylase subunit alpha 1)
- FAM219A (family with sequence similarity 219 member A)
- ARRDC3 (arrestin domain containing 3)
- RAB6A (RAB6A, member RAS oncogene family)
- RLF (RLF zinc finger)

Decreased expression (100):
FN1 NALF1 ABI3BP PHACTR1 EXT1 MT2A ASPH HLA-B TPT1 AHNAK VIM INTS6 GNB1 LPP SLIT2 ZSWIM6 TMSB10 DCBLD2 RPL35A SMYD3 ZBTB20 GLIS3 RBMS3 SDK1 ZNF804A
CAVIN1 ADAMTS6 IGFBP3 SMURF2 TLE4 PRELID2 RPS6 SEMA5A RPLP2 BRIP1 HERC4 CD44 PLSCR1 VCL RPL23 ANXA2 RIGI RPL37 TAS2R14 YWHAB RAD51B ASAP1 GBE1 AGAP1 IMMP2L
RPS8 EIF4G3 FHIT E2F3 TFPI PTMA IGFBP5 SP100 AEBP2 ABL2 FARP1 PTPRF DTNA CSTF3 ZNFX1 UBE2E2 ACTG1 OSMR AKAP12 SAMD4A RALY DPYD CCBE1 HSP90AA1 MTHFD1L
RPS19 RPL26 KLF12 RPS24 RPLP1 SPOCK1 RPL31 WNT5B TBCA CAST SIPA1L3 GNAS BPTF RPL34 RAB7A HMGB1 GALNT18 PTPRK THSD4 NAV1 WWOX PDLIM5 RABGEF1 DENND1A ADAM32

Gene list: Fingolimod (hydrochloride)_J82
Fingolimod (hydrochloride) perturbation in J82 cell line (Tahoe Therapeutics)
